Organism: Homo sapiens
Source: Enrichr library LINCS L1000 Chem Pert
Set type: genes differentially expressed after treatment with a drug or compound
Resource: https://clue.io/

Up-regulated or higher (29):
- SNCA (synuclein alpha)
- IGFBP1 (insulin like growth factor binding protein 1)
- MAIP1 (matrix AAA peptidase interacting protein 1)
- ITGA5 (integrin subunit alpha 5)
- TLCD3A (TLC domain containing 3A)
- CEP76 (centrosomal protein 76)
- CYLD (CYLD lysine 63 deubiquitinase)
- AAGAB (alpha and gamma adaptin binding protein)
- AGXT (alanine--glyoxylate aminotransferase)
- LHFPL6 (LHFPL tetraspan subfamily member 6)
- IGFBP2 (insulin like growth factor binding protein 2)
- ASRGL1 (asparaginase and isoaspartyl peptidase 1)
- SLC27A3 (solute carrier family 27 member 3)
- CRY2 (cryptochrome circadian regulator 2)
- CDH3 (cadherin 3)
- KRT31 (keratin 31)
- TBL1Y (transducin beta like 1 Y-linked)
- CREBBP (CREB binding lysine acetyltransferase)
- ADCY2 (adenylate cyclase 2)
- ADH5 (alcohol dehydrogenase 5 (class III), chi polypeptide)
- CASKIN2 (CASK interacting protein 2)
- CD7 (CD7 molecule)
- CCDC25 (coiled-coil domain containing 25)
- BIRC2 (baculoviral IAP repeat containing 2)
- SMNDC1 (survival motor neuron domain containing 1)
- NUS1P3 (NUS1 pseudogene 3)
- GRN (granulin precursor)
- CDC27 (cell division cycle 27)
- PTK2B (protein tyrosine kinase 2 beta)

Down-regulated or lower (18):
AOX1, AQP1, ARPC2, CALCRL, CHP2, COX7C, CPA2, DCP1A, FKBP1A, FN1, HAB1, HSPH1, IGHM, IL1R1, MELK, NUSAP1, PLEKHH3, TAPBPL

Gene list: CPC013 MCF7 6H-t6129388-10.0
